Organism: Homo sapiens
Source: Enrichr library LINCS L1000 Chem Pert Consensus Sigs
Set type: genes differentially expressed after treatment with a drug or compound
Resource: https://maayanlab.cloud/sigcom-lincs/#/Download

Up-regulated or higher (237):
CADM1, PLAAT3, IGFBP3, IL7R, CTH, TBX2, MOCOS, ALPL, LAMP3, F3, SPTSSA, PHGDH, SLC31A1, LIMCH1, EREG, KRT17, ATP1A1, TMED3, GORASP2, KRT2, PDGFA, SHMT2, UGGT2, OSMR, KLF4,
BASP1, TRIM44, TSPAN3, LGR5, RIPOR2, RABGGTB, ARHGEF2, MGLL, NRBF2, LPCAT1, KLK5, TNC, LOX, RPS6KA2, FGF2, ARMC9, BFAR, SEC24D, FZD6, DMBT1, TMEM47, C2, ALDH1A3, POU5F1B, FST,
CHI3L1, NPC1, PROM1, IL1A, SCD, HSPA5, CNIH1, PDK1, ELL2, ATIC, LAMB3, S100A7, STAP2, DDIT4, YIPF5, GLS, HAL, CLIP4, SPINK2, GRB10, IL6R, AGTR1, SLC7A11, PLAT, CRABP2,
TMEM45A, CDC42EP3, TM4SF1, LAMA3, COL4A5, SGMS1, RUNX1, AHR, SLC25A6, RORA, TFPI, GFPT1, CEMIP, MMP3, DRAM1, DAPK1, FLG, NPR1, TMEM268, RAB38, IRX5, REG3A, SLC25A14, SLC34A2, COG7,
FRY, SLC1A1, GALNT6, SERPINH1, KRT7, TSC22D3, RCN1, INSIG2, ITGA4, DSC1, ZMAT3, NKX2-1, KRT14, DNAJA3, ALCAM, XPOT, CXCL14, TNFAIP8, UPP1, FBN1, AKR7A2, MT1E, AQP9, RGS3, GFOD1,
TNFRSF21, CD36, SPATS2L, KLK7, RGS13, SYNJ2, ABCA12, PAK1, ST3GAL5, CYP4B1, IL1B, CXADR, FAIM, TLR2, PVR, SSBP2, PSAT1, STK10, CALML5, ZNF160, MMP1, AMIGO2, MAN2A1, ASS1, CDH6,
ASNS, GATA3, MCOLN1, CDH2, SERPINE1, TPBG, INHBE, CHAC1, CDC25B, SLC7A1, MTHFD2, TNFRSF11B, TRAM1, VDAC1, XBP1, PCK2, CDSN, RBP1, PLS3, ITGB6, HERPUD1, CEBPG, HSPA8, EIF4EBP1, SRPRB,
SELL, MAST4, ALDH18A1, RGS4, MYO1B, KCNE4, FKBP10, PURA, IL36G, SDC1, ITPR3, PRR16, LCE2B, IFRD2, REG1A, RPL36, S100A2, SLCO3A1, E2F2, STC2, PIPOX, CACNA2D2, SLC38A1, PGC, TNFSF10,
KCNF1, DSG1, FKBP11, SLC4A4, HMGA2, NUPR1, TSPYL5, ENPP1, RBMS1, SLC38A2, EPHB2, NUCB2, APOC1, RAP1GAP, PTGS2, HSPA13, P4HB, FOLR1, ELK3, TLR4, OXTR, YTHDF1, BCAT1, C4BPA, SLC1A5,
TRIB3, CEBPB, THBS1, IDE, CARHSP1, BBOX1, ATP2B1, OXA1L, C2CD5, MACF1, CCL20, SEL1L3

Down-regulated or lower (243):
PEG3, SERPING1, C1QB, GOLM1, RHCG, DLK1, PHLDA1, SCGB2A1, LUM, MAGEA3, C1QA, SERPINA1, TMEM176B, ST13, RHOBTB3, TSPAN7, GREB1, BMP4, MED24, ITM2C, SMIM8, VAMP1, PEG10, CHGB, HTRA1,
NID2, GZMA, CSRP2, MXRA7, PALLD, SCD5, CEACAM7, CFD, SLBP, POLR2J, SORD, PLBD1, PMP2, CYBA, SSX1, TGFB1, SLC26A2, PLTP, HS3ST1, CD14, DDAH2, DUS4L, ARHGAP6, AHSP, CNOT4,
PLP1, CEACAM1, ATP1A2, RCAN2, PRAME, MPP1, KLRK1, HHEX, DLD, TCTA, TYROBP, CD9, COBL, MAL, CA8, YWHAH, SERPINB1, CD38, CPT1A, MTUS1, CSAD, PTCH1, SCGB1D2, CKB, DOCK4,
FGFR3, MUC5B, KRT15, TRH, RGS2, ABAT, ADA2, TAX1BP3, OLFM4, HSPA1A, PCNA, LAMB1, TMEM255A, DNM3, MAGEA1, NHERF1, MAGEA6, SLC4A1, HEY1, GNAL, HMGB2, PTGDS, CDO1, NME4, ALAS2,
DHRS11, MSMB, MAF, GZMB, DYNC1I1, CLCA4, MAOB, CCDC86, GPRC5B, KCNMB4, TFF3, ESR1, CHP1, NDUFV2, PRKAR2B, CD177, F13A1, CLC, ABCA8, S100A10, FCER1G, KRT13, PCOLCE2, AQP1, CRYAB,
ALDH5A1, NEK2, MICALL2, MCM7, ANKMY2, HNRNPA0, CTSZ, RAB11A, RFC5, SNX1, HLA-DPA1, POP5, ZNF394, SRPK2, CHPT1, HMGCS1, MAGEA12, NCAM1, GATM, SYNM, BAG3, AEBP1, UGT8, HSPB8, TSPAN13,
EFHD1, WFDC1, SCRG1, CSF1R, CKS2, MED20, SCGB2A2, CSGALNACT1, ARNT2, PDE4A, LTF, MAP7, SRRT, ACVR1B, GLUL, HMBS, CDC20, PSMB9, UPF3B, HOXC6, SLC26A3, CHD7, RHOB, RHOF, GSR,
MPO, SRC, TIMM17B, ADAM23, HES1, CYP3A5, ABCG2, ARPP19, CD200, LEF1, CHCHD3, TECR, SIRT3, ADCY2, SLCO4A1, HOXB7, CD8A, TFF1, MSX1, ARHGEF3, HMG20B, MAGEA4, PITX1, TBXA2R, MXRA5,
S100P, TPD52L2, PRTN3, ALDH7A1, ID4, MARCKSL1, FIS1, KRT19, CD40, GNG4, PDE4D, ZSCAN18, BPI, ADD3, DNAJC2, DLL3, KMT2A, LPAR6, SERPINF1, CCL5, ACAT1, NDUFA5, RASL12, NEFH, COL1A2,
ANGPT1, MDC1, ALDH1A1, TF, TMPRSS11E, SLC6A8, HBD, ID3, TFDP2, PDZK1, SATB2, NELL2, PPP1R13B, TCF7L1, CLEC11A, GPM6B, MATN2, FAXDC2

Gene list: Valspodar
